Organism: Homo sapiens
Source: Harmonizome dataset CM4AI KOLF21J CRISPRi Gene Perturbation Atlas
Set type: gene perturbation
Association: gene-gene perturbation associations by differential expression of gene A following perturbation of gene B
Measurement: gene expression by RNA-seq

Increased expression (245):
SCEL, AADACL3, HGFAC, AADACL4, TEKT2, ERVV-1, OR52H1, C4orf50, PTCRA, HRH1, CCDC190, NFILZ, MMP20, CRTAM, CFI, P2RY2, KIAA1755, MFAP4, ANKS4B, FAM25C, TMEM132D, PCDHB11, MAEL, TNFSF15, TEX13B,
PCDHB1, CELF3, HRH4, CD6, TSHB, SRMS, LRRD1, EQTN, PRR23C, SLC6A7, CARD16, OSR2, LYZL6, S100A1, NPIPA3, GNRH2, HMX1, CRYAA, TPPP, SLC22A7, SPAG8, ARSH, OCM2, ABCG5, CABS1,
DMRTC1B, LILRB5, SLC30A4, TAS2R1, GPR26, SPINT3, PTGFR, GADL1, ALDH8A1, TMPRSS11F, SPATA31G1, GPR35, STMN4, FOXN4, CEACAM6, SLC2A5, C1QTNF9B, LMNTD1, NEURL3, OR1C1, ASB9, SELP, TBXT, SPMIP1, EPCIP,
EXOC1L, C1orf232, SYSRN, H3C13, H4C14, LHFPL7, TRARG1, DIPK2B, SRPK3, OR51M1, RNF113B, TPTE, TLR1, LOC124906892, CACNA1S, VSX2, NXPE1, OAS3, GRXCR1, SLC22A11, SLAMF1, PGLYRP2, LY6H, KHDC1L, ZNF705D,
ABCA9, DYNAP, PRG3, ASZ1, GDF7, IL1RN, ALG10B, COX4I2, SUPT20HL1, SLC17A3, C9orf50, VAX1, MC5R, RASA4, ACKR2, C5AR2, CARD9, NUTM2D, SCN3A, SPINK9, AKNAD1, MAB21L3, TTC24, CLEC18A, GBX2,
KCNA2, IGFBP1, RESP18, CNR2, KCNK4, AQP7, HHATL, C10orf120, PLEKHS1, MUC5AC, DUOX2, CALHM1, ZMYND10, LDLRAD1, C2CD4B, EPGN, CEACAM21, PHGR1, ITGB2, ITGAM, OR14J1, GALNT5, ASCL1, NEUROD2, LYPD5,
CSF1R, NKX6-2, FAM81B, KLK7, PRDM9, RGCC, CYP2C19, CLCA4, GCM2, CLEC18C, DSC1, RHAG, VMO1, LPCAT4, MSLN, C4BPA, TMPRSS13, ISL2, TIPE2, IFITM10, KCNE4, SERPINB8, GABRR3, INTS5, NPIPB6,
GPX3, TESK1, CD27, ING3, ELFN2, ZMYND12, CCDC77, POLG, MT2A, MIMS2, GDF11, QRICH1, ZC3H10, DYRK3, ZFC3H1, IP6K1, KCNMB4, ANKRD53, LCNL1, CCNA1, LIX1, ADAM21, DUSP26, DDX46, USP38,
MBLAC2, FAM114A1, TRIM6, CYP2S1, PLET1, SLC66A3, DPYD, NKD1, RAX, PAX5, ATP6V1C1, SAPCD2, EIF1AD, TMEM214, NOTCH1, KDM1A, NEMP2, NUDT9, TLE6, TMEM266, TNFRSF1B, CNNM3, PPARGC1B, STXBP5, PDCD2,
OGT, NDUFB3, CRELD1, TBC1D20, CKLF, SPRED1, EIF2D, SMAP1, GPATCH8, RALGDS, DENND2C, POP7, DPH7, SYTL3, PSD, ZNF417, TEC, KIAA0825, TLR3, ATP5MG

Decreased expression (112):
- LGALS14 (galectin 14)
- DUSP13B (dual specificity phosphatase 13B)
- TOMM20L (translocase of outer mitochondrial membrane 20 like)
- BRDT (bromodomain testis associated)
- FAM167A (family with sequence similarity 167 member A)
- CBLN3 (cerebellin 3 precursor)
- CIMIP7 (ciliary microtubule inner protein 7)
- SLC45A2 (solute carrier family 45 member 2)
- PIWIL3 (piwi like RNA-mediated gene silencing 3)
- CD19 (CD19 molecule)
- GATM (glycine amidinotransferase)
- BMP8A (bone morphogenetic protein 8a)
- FAM194C (family with sequence similarity 194 member C)
- GPBAR1 (G protein-coupled bile acid receptor 1)
- MAPK8IP2 (mitogen-activated protein kinase 8 interacting protein 2)
- LGI1 (leucine rich glioma inactivated 1)
- DGAT2L6 (diacylglycerol O-acyltransferase 2 like 6)
- SAA4 (serum amyloid A4, constitutive)
- ZGLP1 (zinc finger GATA like protein 1)
- GNGT2 (G protein subunit gamma transducin 2)
- KYAT3 (kynurenine aminotransferase 3)
- PCDHGA9 (protocadherin gamma subfamily A, 9)
- MCHR1 (melanin concentrating hormone receptor 1)
- CD28 (CD28 molecule)
- PDCD1LG2 (programmed cell death 1 ligand 2)
- SFTA2 (surfactant associated 2)
- ART4 (ADP-ribosyltransferase 4 (inactive) (Dombrock blood group))
- DOK7 (docking protein 7)
- JAK2 (Janus kinase 2)
- TMEM237 (transmembrane protein 237)
- CEP85 (centrosomal protein 85)
- YY2 (YY2 transcription factor)
- HFE (homeostatic iron regulator)
- CBY3 (chibby family member 3)
- DKK2 (dickkopf Wnt signaling pathway inhibitor 2)
- VXN (vexin)
- PKD1L1 (polycystin 1 like 1, transient receptor potential channel interacting)
- TPRKB (TP53RK binding protein)
- CRYBA4 (crystallin beta A4)
- MUC19 (mucin 19, oligomeric (gene/pseudogene))
- RASD2 (RASD family member 2)
- CHMP1B (charged multivesicular body protein 1B)
- MELTF (melanotransferrin)
- DPM1 (dolichyl-phosphate mannosyltransferase subunit 1, catalytic)
- VTA1 (vesicle trafficking 1)
- ALG13 (ALG13 UDP-N-acetylglucosaminyltransferase subunit)
- SRGAP2C (SLIT-ROBO Rho GTPase activating protein 2C)
- NAA80 (N-alpha-acetyltransferase 80, NatH catalytic subunit)
- SIPA1 (signal-induced proliferation-associated 1)
- BCAR1 (BCAR1 scaffold protein, Cas family member)
- EFEMP2 (EGF-like fibulin extracellular matrix protein 2)
- FILIP1 (filamin A interacting protein 1)
- SASH1 (SAM and SH3 domain containing 1)
- VSTM2L (V-set and transmembrane domain containing 2 like)
- PHRF1 (PHD and ring finger domains 1)
- NANOGP8 (Nanog homeobox retrogene P8)
- PRIMPOL (primase and DNA directed polymerase)
- CCL28 (C-C motif chemokine ligand 28)
- CCZ1B (CCZ1B vacuolar protein trafficking and biogenesis associated)
- ALDOC (aldolase, fructose-bisphosphate C)
- USP39 (ubiquitin specific peptidase 39)
- NDUFAF8 (NADH:ubiquinone oxidoreductase complex assembly factor 8)
- ERCC2 (ERCC excision repair 2, TFIIH core complex helicase subunit)
- THAP5 (THAP domain containing 5)
- DCLRE1B (DNA cross-link repair 1B)
- ACVR2A (activin A receptor type 2A)
- NUDCD2 (NudC domain containing 2)
- SLC6A3 (solute carrier family 6 member 3)
- UFSP1 (UFM1 specific peptidase 1)
- ZNF784 (zinc finger protein 784)
- COG2 (component of oligomeric golgi complex 2)
- INPP5A (inositol polyphosphate-5-phosphatase A)
- HADHB (hydroxyacyl-CoA dehydrogenase trifunctional multienzyme complex subunit beta)
- HADHA (hydroxyacyl-CoA dehydrogenase trifunctional multienzyme complex subunit alpha)
- ABRAXAS1 (abraxas 1, BRCA1 A complex subunit)
- CENPO (centromere protein O)
- APBA2 (amyloid beta precursor protein binding family A member 2)
- CLINT1 (clathrin interactor 1)
- HCCS (holocytochrome c synthase)
- FIGN (fidgetin, microtubule severing factor)
- ELMOD3 (ELMO domain containing 3)
- PDLIM2 (PDZ and LIM domain 2)
- FKBP10 (FKBP prolyl isomerase 10)
- SATL1 (spermidine/spermine N1-acetyl transferase like 1)
- TINAGL1 (tubulointerstitial nephritis antigen like 1)
- ZNF639 (zinc finger protein 639)
- NMU (neuromedin U)
- HMG20B (high mobility group 20B)
- CZIB (CXXC motif containing zinc binding protein)
- KLHL7 (kelch like family member 7)
- INPP5J (inositol polyphosphate-5-phosphatase J)
- SMKR1 (small lysine rich protein 1)
- VPS13B (vacuolar protein sorting 13 homolog B)
- MET (MET proto-oncogene, receptor tyrosine kinase)
- SLC38A9 (solute carrier family 38 member 9)
- SRSF3 (serine and arginine rich splicing factor 3)
- DIAPH3 (diaphanous related formin 3)
- RNF182 (ring finger protein 182)
- KCND2 (potassium voltage-gated channel subfamily D member 2)
- IARS2 (isoleucyl-tRNA synthetase 2, mitochondrial)
- MDH1 (malate dehydrogenase 1)
- CCNB2 (cyclin B2)
- SAV1 (salvador family WW domain containing protein 1)
- SERPINB9 (serpin family B member 9)
- NENF (neudesin neurotrophic factor)
- ASPM (assembly factor for spindle microtubules)
- CEP19 (centrosomal protein 19)
- BCAM (basal cell adhesion molecule (Lutheran blood group))
- FMO4 (flavin containing dimethylaniline monoxygenase 4)
- WDR73 (WD repeat domain 73)
- CDK10 (cyclin dependent kinase 10)
- EFNB1 (ephrin B1)

Set: NPM2
nucleophosmin/nucleoplasmin 2.  (NCBI Entrez Gene Database, 10361)
